Organism: Homo sapiens
Source: Harmonizome dataset Tahoe Therapeutics Tahoe 100M Perturbation Atlas
Set type: drug perturbation
Association: gene-drug perturbation associations by differential expression of gene following drug perturbation
Measurement: gene expression by RNA-seq

Increased expression (100):
- IGFBP3 (insulin like growth factor binding protein 3)
- STC1 (stanniocalcin 1)
- MT2A (metallothionein 2A)
- SERPINE1 (serpin family E member 1)
- CALR (calreticulin)
- MYH9 (myosin heavy chain 9)
- CXCL8 (C-X-C motif chemokine ligand 8)
- TM4SF1 (transmembrane 4 L six family member 1)
- ERRFI1 (ERBB receptor feedback inhibitor 1)
- SPARC (secreted protein acidic and cysteine rich)
- EEF2 (eukaryotic translation elongation factor 2)
- ARRDC3 (arrestin domain containing 3)
- RPL3 (ribosomal protein L3)
- APP (amyloid beta precursor protein)
- PTMA (prothymosin alpha)
- IFI6 (interferon alpha inducible protein 6)
- TIMP1 (TIMP metallopeptidase inhibitor 1)
- HLA-B (major histocompatibility complex, class I, B)
- HSP90AB1 (heat shock protein 90 alpha family class B member 1)
- PRRC2C (proline rich coiled-coil 2C)
- ECE1 (endothelin converting enzyme 1)
- PLAUR (plasminogen activator, urokinase receptor)
- PTPN12 (protein tyrosine phosphatase non-receptor type 12)
- ITGA2 (integrin subunit alpha 2)
- POSTN (periostin)
- RPS8 (ribosomal protein S8)
- CALM1 (calmodulin 1)
- B2M (beta-2-microglobulin)
- YWHAG (tyrosine 3-monooxygenase/tryptophan 5-monooxygenase activation protein gamma)
- FLNB (filamin B)
- PLEC (plectin)
- CLIC4 (CLIC family member 4)
- MTSS1 (MTSS I-BAR domain containing 1)
- NFE2L1 (NFE2 like bZIP transcription factor 1)
- KLF7 (KLF transcription factor 7)
- SERINC1 (serine incorporator 1)
- ST3GAL1 (ST3 beta-galactoside alpha-2,3-sialyltransferase 1)
- TNIP1 (TNFAIP3 interacting protein 1)
- SDF4 (stromal cell derived factor 4)
- ANKRD12 (ankyrin repeat domain 12)
- SRGN (serglycin)
- RACK1 (receptor for activated C kinase 1)
- RPS4X (ribosomal protein S4 X-linked)
- HAS2 (hyaluronan synthase 2)
- SPTBN1 (spectrin beta, non-erythrocytic 1)
- LDHA (lactate dehydrogenase A)
- EIF2AK2 (eukaryotic translation initiation factor 2 alpha kinase 2)
- ACTN1 (actinin alpha 1)
- MCL1 (MCL1 apoptosis regulator, BCL2 family member)
- SET (SET nuclear proto-oncogene)
- EIF1 (eukaryotic translation initiation factor 1)
- IGFBP7 (insulin like growth factor binding protein 7)
- ICAM1 (intercellular adhesion molecule 1)
- WNT5A (Wnt family member 5A)
- SFTPA2 (surfactant protein A2)
- POLR2A (RNA polymerase II subunit A)
- CCL5 (C-C motif chemokine ligand 5)
- SLC25A37 (solute carrier family 25 member 37)
- SEC61G (SEC61 translocon subunit gamma)
- SEPTIN9 (septin 9)
- RIPK2 (receptor interacting serine/threonine kinase 2)
- MKI67 (marker of proliferation Ki-67)
- EZR (ezrin)
- AKAP12 (A-kinase anchoring protein 12)
- STAT3 (signal transducer and activator of transcription 3)
- ANGPTL4 (angiopoietin like 4)
- ATP1B3 (ATPase Na+/K+ transporting subunit beta 3)
- COL3A1 (collagen type III alpha 1 chain)
- DHRS3 (dehydrogenase/reductase 3)
- PTPRF (protein tyrosine phosphatase receptor type F)
- SYAP1 (synapse associated protein 1)
- KLF6 (KLF transcription factor 6)
- PAIP2 (poly(A) binding protein interacting protein 2)
- MYO9B (myosin IXB)
- DDIT4 (DNA damage inducible transcript 4)
- RPS2 (ribosomal protein S2)
- CD59 (CD59 molecule (CD59 blood group))
- NACA (nascent polypeptide associated complex subunit alpha)
- CAP1 (cyclase associated actin cytoskeleton regulatory protein 1)
- COX6C (cytochrome c oxidase subunit 6C)
- HLA-A (major histocompatibility complex, class I, A)
- FLNA (filamin A)
- SNX6 (sorting nexin 6)
- RPL9 (ribosomal protein L9)
- FAM107B (family with sequence similarity 107 member B)
- SQLE (squalene epoxidase)
- SPSB1 (splA/ryanodine receptor domain and SOCS box containing 1)
- CLIP2 (CAP-Gly domain containing linker protein 2)
- CCDC9 (coiled-coil domain containing 9)
- CD63 (CD63 molecule)
- RPL31 (ribosomal protein L31)
- SERF2 (small EDRK-rich factor 2)
- NRIP1 (nuclear receptor interacting protein 1)
- NPM1 (nucleophosmin 1)
- PKM (pyruvate kinase M1/2)
- RPS29 (ribosomal protein S29)
- SCARA3 (scavenger receptor class A member 3)
- BACE2 (beta-secretase 2)
- RPL36 (ribosomal protein L36)
- CSNK1E (casein kinase 1 epsilon)

Decreased expression (100):
CDH13, COL6A3, HSPA5, CADM1, FNDC3B, NKAIN3, FN1, TRIO, TIMP3, PDE10A, GBE1, HSP90B1, PTK2, QKI, CALD1, DPYD, CD44, UBR5, KCNMA1, RBMS3, EXT1, CNTN5, SPOCK1, SEMA5A, ERO1A,
COL1A1, IER3, FTH1, ALCAM, NDRG1, BHLHE40, ZBTB20, COL1A2, F3, ASPH, COL5A1, ASAP1, ADAMTS6, RTN4, ABI3BP, SOD2, TRPS1, AHNAK, TRAM1, BBX, GLIS3, LTBP1, MT1X, MAP1B, ZFPM2,
LPP, HSP90AA1, SLC5A3, SEC24D, JARID2, USP3, ZFAND3, ATXN1, SUPT3H, ITPR1, UBE2E2, IL6ST, TSC22D2, YWHAZ, PSD3, HILPDA, EIF4G2, FGFR1, POTEF, MRTFA, NAMPT, FBN1, LMAN1, RUNX1, DDX17,
AFF4, DYRK1A, MMAB, VCAN, H1-0, TRAM2, PDE4D, COL6A2, HIPK2, ADAM9, RHEB, BNC2, HP1BP3, PDIA3, RPL35A, FXR1, VEGFC, PRRC1, RERE, TENM3, CD109, MTDH, CLINT1, BCAT1, OXR1

Gene set: Malotilate_HS-578T
Malotilate perturbation in HS-578T cell line (Tahoe Therapeutics)
